Gene list: MCF7 AURORA A INHIBITOR I 10UM 24H
Species: Homo sapiens
Database: Enrichr library Sciplex Drug Perturbation Signatures 2025
Set type: genes differentially expressed after treatment with a drug or compound
Resource: https://jaspar.elixir.no/

Up-regulated or higher (499):
ARPP19, CUL3, CBFA2T3, PARG, MAX, APBB2, SMG1, PEAK1, ZYG11B, HADHA, RSL1D1, RUBCN, RPS24, TRPM7, MECP2, TOP2A, NCOR1, TTC1, SGMS1, ARID4B, RPL39, IRF3, RPL37A, HSP90AB1, PPM1D,
QRICH1, PAK4, SPRED2, APOD, RLF, UQCRC2, TPT1, RPS6KB1, AAK1, ZNF335, PRMT3, AREG, NLK, HEATR5B, H3-3B, WDR47, KRT19, CLDN3, KANSL1, ST3GAL1, PPP1CA, RPS12, RCC1, ABL2, REV3L,
RNF114, EEIG1, PHF20, RPS3A, PARD6B, POTEF, CYRIB, SGPP1, PTPRE, N4BP3, RPLP2, SLC25A25, EEF2, IMMP1L, TKT, PPM1L, UBA52, FGF13, NUP98, RAB10, SUCO, ZNF217, VKORC1L1, PSME4, PRRC2A,
RPLP1, KLF7, SLC39A11, ARHGAP5, RPL10A, NF1, SEMA3B, AGAP3, SESN1, PTPN3, RPS17, MYOF, BRD3, SESN2, UGDH, LTAP1, PSMD6, KIF3B, LRRC58, CLTB, TOB1, EXOC4, IARS2, CADM1, UBE3A,
ZNFX1, RANBP10, SDF4, UBE2H, BMPR2, D2HGDH, CAPN8, SMIM14, ACBD6, SERINC5, ADCY8, STAMBP, PPP2R5E, DMWD, PSMD8, GNPTAB, RPL23A, UBE2K, VCL, VPS35, RBFOX2, AGPAT3, EHMT1, RPL27, MRTFA,
RSPRY1, HSPB1, SEPTIN9, THADA, VPS72, UBE2N, CCDC83, DHCR7, GRB2, ZNF516, DLGAP3, USP9X, DNAJB14, TAOK3, KRT80, SCFD1, NBPF12, THSD4, PTPRN2, PAWR, ZBTB46, CTBP2, FOXJ3, ZFAND3, SLC12A2,
GPRC5A, HOMER1, TM9SF3, UBAP2, UBE2G1, RPS11, SMAD3, ARL3, TUBA1B, ERC2, PTPN11, CHCHD2, TRAPPC10, TMED8, OSBPL11, CCND1, SF1, ZNRF1, ABCC5, SAPCD2, TXNRD1, PPP1R15B, AFF4, ABHD2, PRKCH,
ZFHX3, RAB1A, TAF1D, RITA1, DRAM1, LRP10, EPS15, COX5B, SRP54, SQSTM1, GORASP2, FLNA, TGFB1, RPL30, PLEKHB2, MARK3, ZFAND6, ZNF496, STRN3, FXYD3, PLK1, EPS8L2, NDUFB9, H2BC5, STX8,
SNX3, LGALS3, MTFR1, NECTIN2, ACTR3, LSM4, CDC42BPB, RPS21, SCCPDH, MRRF, TRAFD1, GOLM2, RALGAPA2, MACC1, PHF3, RPS4X, MRPL13, AGAP1, ARPC1B, MGAT5, ASCC3, ABHD12, EEF1D, DNMBP, FASN,
UTRN, PTPRK, APRT, ACIN1, RPL11, PABPC1, KITLG, GGCT, PPP2R2A, ZNF274, TMSB10, YWHAG, RPL8, QKI, RAB6A, SPTSSB, BSG, ENO1, YWHAE, RPL32, ZNF721, NT5DC3, RPL3, PPP2R2D, RPLP0,
HSF1, CACNG4, RPL6, TNFRSF21, DNM2, CDPF1, TMEM87A, RBM3, GTF2F2, RPL13A, PTPN12, EIF3G, RPS2, VCF1, CUEDC1, MUC5B, TAF3, SH3YL1, ARIH1, AXIN1, NCKAP1, NIN, RHPN2, PLEKHA5, RC3H1,
TSC22D2, PTBP3, TOM1L2, TANC2, S100A10, RACK1, NDUFAF6, ATP2A3, ABCF2, S100A11, VAMP2, ATG4B, RAB11FIP1, TEX14, ENAH, GALNS, CST3, CHSY1, CALM2, TUBB4B, UBE2D2, NCOA3, INO80D, CCNB1, TAOK1,
KDM5B, SLC6A4, TMCC1, SERPINA3, RPS8, HSPA8, CALM1, RALGAPB, LSG1, R3HCC1L, UBL4A, NR2F2, LCOR, PROC, SCD, YIPF4, SMG5, TPM4, PSEN1, RPL9, CLDN4, RPL35, SRFBP1, KDM2A, PYGB,
PPP1R12A, BCKDHB, RPS23, USP48, SH3GLB2, XXYLT1, PDE4D, UBAC2, RPS15A, GSK3B, ANXA2, NUMB, VPS53, ITCH, YAP1, AP2S1, SELENOI, ACTG1, RPL28, RPL12, ADCY9, ESYT2, PKM, EEF1A2, DDX41,
SPAG9, DAGLB, SURF4, ESRP1, PAFAH1B1, YTHDF1, RBM8A, DNAJC5, COPB2, KLHL12, BTN3A3, MDM2, ANAPC11, CRK, CNOT1, SKIL, GFOD2, TMEM131, MYH9, IER5L, TPCN1, ATP6V1F, ATXN1, GPATCH2L, RPL38,
RNF10, PFN1, NFE2L1, VANGL1, TOP1, LOC112694756, RPL37, NOCT, EGR3, ADARB1, UBN1, RUSC2, RPS27, EARS2, MAP2K2, EXOC6B, FUT8, RAD9A, HNRNPC, MYO9B, PRR11, FBH1, SOX4, DOCK6, FARSA,
TNFAIP8, ACSL3, PAPSS2, RPS14, CXXC5, RPS19, TERF2IP, MAP3K1, KRT8, RPS16, IFRD1, USP3, KCNK6, CLIC4, NOP58, ATG13, MRPL4, CSDE1, IP6K2, CNNM2, UST, WDR43, CDC27, RNF130, VMP1,
NAA10, SDC4, CPT1A, NIPBL, TXNDC16, CAMTA1, ZSWIM6, ACTN4, PRMT9, PPP1R13B, SAP30BP, PSMA5, NPC2, RPS3, UVRAG, RBM47, TUT7, PRKCI, CKS2, HELZ, ZBTB7A, RCOR1, USP15, WDFY1, RPS28,
EXOC6, PTPRG, MBNL1, TRIO, SYTL2, RC3H2, PES1, PPDPF, EFCAB14, DIP2C, ACTR1A, TASOR2, CTNNA1, ATP6V1D, MTMR3, DYNLL2, NBPF1, NLN, RASSF3, SPTLC2, PTPN1, ZHX3, STXBP4, DHX34, VAV2,
CLIP1, NEDD9, ITGA2, NOSIP, RAP1B, RNF223, RPL19, SMC4, PHF14, PITPNA, HERC4, YWHAZ, RAD23B, RPS20, FOXO1, TNFRSF10B, NAV1, LOC102724023, TBC1D12, RPL18A, AP4E1, CTTN, KDM4B, PRR14L

Down-regulated or lower (500):
ABI1 ADAMTS19 ADAR ADCY1 AGO3 AGR2 AK1 AKAP9 ALCAM AMZ1 ANAPC5 ANK3 ANKRD11 ANKRD13C ANKRD17 ANKRD26 ANKS1B ARHGAP24 ARHGAP35 ARID1B ARID2 ARMC9 ARSD ARSG ASCC1
ASPM ASXL2 ATAD2 ATL3 ATP2A2 ATP6AP1 ATP8B1 ATRNL1 ATXN7L1 AUTS2 B2M BAG3 BAZ2A BAZ2B BCAS1 BCAS3 BCAS4 BCL2 BCL2L13 BPTF BRCA2 BRI3BP BRIP1 C2CD3 CALCOCO2
CALCR CALR CAMKMT CCDC159 CCDC170 CCNT1 CCSER1 CDH18 CDK5RAP2 CDV3 CELF1 CEP350 CHD4 CHD6 CHD8 CHD9 CITED4 CKAP4 CKAP5 CLSPN CLSTN2 CLTA CLTC CNKSR3 COL4A5
CPA6 CREB1 CRIM1 CTNND2 CTPS2 CTSD CYB561 DCAF10 DCDC2 DDAH1 DDX46 DDX6 DEK DENND1A DENND1B DGKE DHCR24 DHDDS DHX30 DHX40 DIAPH2 DIDO1 DIS3L DLG1 DLG5
DNA2 DNMT1 DRC8 DSCAM DSG2 DSPP DST ECPAS EDF1 EEIG2 EIF2AK2 EIF3A EIF4B ELP2 EMP2 ENOSF1 EP400 EPB41 EPB41L5 EPHA7 ERC1 ERMP1 ESR1 ETV6 EXD3
EZH2 FAM120A FAM120C FAM174B FANCA FANCC FANCD2 FANCI FBP1 FCHSD2 FDPS FGF12 FLNB FMN1 FNBP4 FOXP1 FREM2 FRMD5 FRYL FUCA2 FUS FZD6 FZR1 GABPB2 GALNT10
GALNT6 GDI2 GFRA1 GINS2 GLG1 GMDS GNAS GNGT1 GOLGA4 GOLGB1 GPC6 GPHN GREB1 GRHL2 GSE1 GSTO2 GTF2IRD1 H2AX HACD3 HDLBP HEATR6 HECTD1 HELLS HELZ2 HEXA
HIP1 HIVEP3 HLA-E HLCS HMCN1 HNRNPU HNRNPUL1 IFI27 IFI6 IFITM3 IGF1R IGFBP5 IGSF1 IMMP2L INO80 INTS2 INVS IPO7 IQGAP1 IRS1 ISG15 ISOC1 ITGB5 ITPK1 ITPR2
JARID2 JMJD1C JUP KAT6B KAZN KDM2B KIF4A KIF5B KNTC1 KPNA1 KPNB1 KYNU LAPTM4A LARGE1 LDLRAD4 LGALS3BP LIN7A LITAF LLGL2 LMBR1 LPP LRBA LRIG1 LRMDA LRSAM1
LSM14A LTBP1 LY6E LYPD6 LYPD6B MACF1 MACO1 MAGI3 MALRD1 MAML3 MAMLD1 MAN1A2 MAP3K2 MAST2 MAST4 MASTL MAU2 MBD5 MBNL3 MBTD1 MCM4 MCM6 MECOM MED13 MED13L
MEF2A MGMT MICU2 MIS18BP1 MKI67 MLEC MLLT3 MMS19 MON2 MRC2 MREG MRTFB MTHFD1 MTREX MUSK MYBL2 MYO16 MZT2A MZT2B N4BP2 NAA15 NAALADL2 NAP1L1 NCAM2 NCKAP5
NEDD4L NEK11 NF2 NFIB NFX1 NHS NHSL1 NMD3 NPAS3 NPNT NRCAM NRF1 NRG3 NRIP1 NRP1 NSD1 NSD2 NUCKS1 NUP153 NUP205 NUP210 NUP214 OGDH OLA1 OSBPL1A
OSBPL2 P4HB PAN3 PARD3 PARD3B PARP14 PBX3 PCDH7 PCNT PDE8A PDIA3 PHF21A PIK3CB PIP4K2A PITPNC1 PKP4 PLXDC2 PMP22 PNISR POLE POLK POLR1A POU2F1 PPIB PPM1B
PPP3CA PRDX5 PRKCE PRKDC PRLR PRPF8 PSMD5 PTGES2 PTP4A2 PTPRA PTPRF PTPRJ PTTG1IP PUM2 PUM3 PYROXD2 R3HDM1 RAD18 RAD51B RALGAPA1 RANBP9 RANGAP1 RARS2 RASSF8 RBBP4
RBL1 RBL2 RBM15 RBM39 REEP3 RERG REST RFWD3 RFX3 RGS12 RGS6 RHOBTB3 RIGI RMDN1 RMND1 RNASE1 RNASE3 RNF213 RNF38 RORA RPL18 RPN2 RPRD1A RPRD2 RPS18
SACK1B SAMD4A SCD5 SCMH1 SCUBE2 SDK1 SEC16A SEMA3C SENP6 SET SETD2 SGCG SH3BP5 SHMT1 SIDT1 SIPA1L1 SKA2 SLC16A6 SLC1A5 SLC24A3 SLC38A1 SLC39A6 SLC44A1 SLC4A10 SLC7A2
SLC7A5 SLC9A2 SLCO3A1 SLMAP SMC1A SMC5 SMIM44 SMURF2 SP100 SPATS2 SPOP SPPL3 SPTAN1 SREBF2 SRGAP1 SRPK1 SRRM2 SRSF4 STARD13 STAT1 STAU2 SUCLG2 SULF2 SULT2B1 SUMF2
SUPT3H SYCP2 SYNE2 SYNJ2 SYT1 TAF15 TANK TAPBP TBL1X TCF7L2 TENM3 TFAP2C TFF1 TGOLN2 THRAP3 THRB TIA1 TIAM1 TM7SF2 TMBIM6 TMED10 TMEM150C TMEM178B TMEM64 TMEM65
TMPO TMTC2 TMX1 TNK2 TOP6BL TOPBP1 TPD52L1 TPI1 TPR TRAPPC9 TRERF1 TRIM37 TRIM56 TRIP11 TRPS1 TTC28 TTC39A TTLL10 TUBB TUBD1 TWSG1 TXNIP UBE2D3 UBE4B UBTF
UBXN2A UBXN7 UGGT1 UPF2 USF3 USP14 UTP20 UXS1 VPS13A VPS13C VRK2 VSIG10 WDPCP WWOX XBP1 XRCC5 ZC3H14 ZCCHC7 ZDHHC12 ZHX2 ZMYND8 ZNF106 ZNF644 ZSCAN5A ZZZ3
